Organism: Homo sapiens
Source: Enrichr library LINCS L1000 Chem Pert
Set type: genes differentially expressed after treatment with a drug or compound
Resource: https://clue.io/

Up-regulated or higher (94):
ESR1, PLXDC1, ACTB, AP2S1, POLR3F, CASKIN2, ACTG1, STX1A, ADH5, KIAA0753, CFLAR, FGFR2, C5, COL1A1, ARHGAP28, HEMK1, PHKB, ARID5A, TBXA2R, ATF4, PPP1R14B, ADCY2, HSD17B11, VWA7, MAIP1,
MRPS2, ANP32A, ERLIN1, ATRAID, EMC7, CLDN7, JUN, CASP2, PLXNA1, RBM15B, SLC38A7, MNAT1, CCL25, AMDHD2, CD244, PLP1, FADS1, SLC27A3, GPR22, EPOR, NOP14-AS1, CALR, AAK1, TRIM13, SRGN,
ELL, DYRK1B, CTRB2, APOE, SLC22A1, DNTTIP2, CD40, PTK2B, CPA4, ASRGL1, GNAT1, DRD2, ALDH7A1, LOXL1, DAZAP2, GREM2, SRC, RRP8, PODXL, GDI2, EIF1AX, BCL2L14, EIF4B, ANXA2P1, ELAVL1,
C2CD5, STXBP2, SNCA, COL8A2, CSTF1, FBXL12, FOXRED2, ANXA2P2, CDHR1, CCDC22, CISD1, DMAC2, HADHB, CDH3, ANK3, GRID2, KHDC4, UBE2C, EMX1

Down-regulated or lower (60):
ADCK2 CNNM3 SUB1 OLFML2B TERF1 BCAR3 PAX8 IFT81 GAPDH PMAIP1 FPGS PGAM1 TADA3 IPO9 DUSP11 KERA SHTN1 GPR88 NPRL3 DUSP7 PLPBP AIF1 IL17RC NR0B1 MARS1
KEAP1 APOOL SYNRG CD320 ADSL IFRD1 DPM3 TAFAZZIN ACAA1 ITIH4 AASS FKBP1A HMBS PYY NR4A2 NOVA2 APOE ZNF407 PTPN13 MAPKBP1 PTMA JMJD6 KRT31 IQCH GRM1
RRP1B MPP3 SOS2 BABAM2 MELK IL16 CLEC16A UBR5 KCNJ12 PRPF18

Set: CPC006 EFO27 6H-dg-041-40.0
